# CPC009 HA1E 6H-BRD-K55127335-10.0

Organism: Homo sapiens
Source: Enrichr library LINCS L1000 Chem Pert
Set type: genes differentially expressed after treatment with a drug or compound
Resource: https://clue.io/

Up-regulated or higher (62):
LINC01565 ABCA5 POLR1HASP ESR1 FOXM1 ZRSR2 PSMB5 PPIA SOX11 PLCE1 GRN PRPF18 P2RY14 CTSS ZYX KCNJ12 NR4A3 KIAA0894 HSPH1 ZP2 RBCK1 MEAK7 IDH3A SOS2 CEP76
NR0B1 FBXO9 MATCAP2 ZZEF1 ASAP2 TCP11L1 NCKAP1 PKLR IL6ST CRY2 ATG4A ASRGL1 PPP1R14B COPZ1 PAX4 ZSCAN16 P2RY2 WSB1 ADH5 CPD ALOX5AP IGHM SLC27A3 NR0B2 KDM6A
NRXN2 YIPF1 TJAP1 ACAA2 ENDOU ZNHIT1 DECR2 ABCD3 NPRL3 ZSCAN12 XK KDELR2

Down-regulated or lower (26):
CTNND1, ABCG1, ACOT9, ZXDC, SCRN1, BCR, CLDN7, ARID5B, IL1R1, ARHGAP25, FMO2, ALDH18A1, CAPNS1, CLDN11, ATXN7L1, ARMCX6, TMEM109, ZNF83, CD58, GNAS, FAM234B, TP53BP1, TPD52L2, ZNF821, ADCY2,
FPGS
